Gene list: BRD-K87888439
Species: Homo sapiens
Database: Harmonizome dataset LINCS L1000 CMAP Chemical Perturbation Consensus Signatures
Set type: small molecule perturbation
Association: gene-small molecule associations by differential expression of gene following small molecule perturbation
Measurement: gene expression by L1000 assay

Increased expression (5):
- FDPS (farnesyl diphosphate synthase)
- PRKCH (protein kinase C eta)
- RGP1 (RGP1 partner of RAB6A GEF complex)
- DIO3 (iodothyronine deiodinase 3)
- SPRED2 (sprouty related EVH1 domain containing 2)

Decreased expression (6):
CDC20, MYOZ3, RBKS, MT1E, MT1X, ZNF93
